Organism: Homo sapiens
Source: Harmonizome dataset LINCS L1000 CMAP CRISPR Knockout Consensus Signatures
Set type: gene perturbation
Association: gene-gene associations by differential expression of gene A following perturbation of gene B
Measurement: gene expression by L1000 assay

Increased expression (250):
TNFSF10, ADO, HNMT, MARCKSL1, QPCT, APOD, LGALS3BP, CYP1B1, CEP15, GABRP, BPHL, ALDH1A3, NPY1R, LUM, CHP1, MSMB, RNF128, ELOVL5, EGR2, TIMM9, GPRC5B, TRIM22, MYBPC1, ARMCX2, GSTO1,
PLP1, SLC1A1, SELL, H2AC25, PSMB8, SMS, SLC15A2, GPR137B, TSPYL5, LTF, GALNT12, IFIT1, SLC2A10, PSMB9, HTATIP2, MRPL33, SOX10, TPD52, ABAT, SAT1, CHI3L2, GRIA2, SPOCK1, ISG20, TFF1,
RAB11FIP1, NAT1, EVI2A, MRPS16, HACD3, DNAJC12, NRN1, GOLM1, ENPP4, TXNDC9, AMZ2, LXN, VCAN, SERPINB9, ACSL1, GSPT2, PLIN2, SS18L2, BEX1, FUCA1, CCNG1, GSN, MYBL1, MRPS33, AZGP1,
UBE2L6, CTSS, SLC35E3, CYB561, IFI6, GABARAPL1, TUBB2A, SERPINB6, PROM1, TSPAN31, ASCL1, FRS2, IPO13, ZNF365, USP18, RHOB, SH3BGRL, KCNJ16, SCG5, RAB33A, TIMP1, RAB29, ZMAT3, H2AC6, MT1F,
CAPN3, RPS27L, NME5, APOL1, IFI44L, COX7A1, RNF167, SELENOP, NPC2, KLK2, S100B, SAR1B, OAS2, CTBS, DPYSL3, ERAP2, BAALC, ZMYM2, CDH3, YIPF6, NRBF2, PIK3IP1, TMPRSS2, PLAAT4, KLK3,
GYG1, ATP5MJ, AGR2, NMD3, EEF1A2, MICB, DYNLT3, MAMLD1, CXCL13, GALNT7, INPP4B, MDM2, SERPINA3, WASHC4, ST3GAL5, RARRES1, PRDX4, ADD3, HACD1, TREM1, PPIC, NTRK2, HSBP1, GSTA1, STMN4,
LY96, MYO1C, RPRD1A, EGR3, PRUNE2, GPC4, MRPL40, RTP4, DIP2C, SNCA, FOXC1, LETMD1, ZNF277, IFI44, PSMD10, UCHL1, UQCRH, METTL9, ASCC1, GNS, BAMBI, HOXC6, RGCC, PDE4B, TNFRSF10B,
STX12, KDELR3, PTRH2, GNA13, ZNF226, DHRS9, FA2H, CEACAM1, NTS, AKAP7, OMG, ZNF395, FBXW7, ULK2, CRK, OPTN, COX15, IGBP1, NEFH, DNAJB9, SLC35D2, SH3GL3, PRKCB, SLC25A4, DHTKD1,
ACTA1, SLC16A4, TDRD7, ABHD2, FHIT, PIN1, GREB1, RAB8B, BCL2A1, SMARCA1, PMAIP1, WBP2, SLC39A6, TMEM135, RGS10, LRRC41, GMPR2, TPP1, PIGP, APOBEC3G, ZDHHC6, FLNB, ADCY1, RGS13, REL,
DUSP10, KIF5C, FKBP1B, ZNF281, BEX4, COA1, ORAI3, CNIH1, TMEM59, PYCARD, ZKSCAN1, EIF3I, MMP8, MCCC2, BCL2L13, GASK1B, FOXO4, ARMCX6, RRAGD, EAF2, SEM1, ISG15, MAGEH1, MT1X, LHPP

Decreased expression (248):
MAGEA3, AQP3, ID1, FGFR3, S100A8, ROBO1, HMGCS1, SLC39A8, SPRY4, S100A2, COL6A2, EMX2, GATA2, MEIS1, MAGEA12, S100A9, EMP3, SLIT2, CLU, NEAT1, CAPRIN2, MAGEA1, PPL, SLPI, SDC1,
HSPB1, PRMT1, SPINK5, CHERP, EXPH5, CXADR, P3H2, KRT6A, SFN, FCGBP, DMBT1, XK, PERP, KLF5, ID3, ODC1, CASP2, LMNB1, EDN3, KRT18, TPSAB1, PDZD2, ABHD4, MGLL, LAMP5,
AXL, HNRNPM, MB, AKR1B10, COL6A3, LIMCH1, FZD10, FGFBP1, LYPD3, IMPA2, AEBP1, CACNA2D2, CD320, KLHL9, CPA3, S100P, EIF5A, CEACAM6, GAS6, AKAP8, TRIM29, DYNLL1, CALML3, GATAD2A, DNM1L,
PTPN3, KRT5, PLEKHA5, GABRE, PLCB1, DDX39A, PER2, PSMF1, ZW10, CLTB, KRT6B, CXCR4, PDGFA, SPRR1B, R3HDM4, SEMA3F, DKK1, LGR5, EZR, PFKL, EFNB2, SERPING1, ADIRF, AKR1C2, SIK1,
MAEA, ANKRD27, NCOA2, AHNAK2, PTBP1, TMPRSS4, MYH11, KRT13, HNRNPA0, CDK11A, RRBP1, DDX11, GSTA4, NOTCH1, ASNS, EDNRA, JUND, STEAP3, AKR1C1, XPO7, KRT8, CTBP1, CXCL14, DDRGK1, SELENBP1,
KLF11, SPRR1A, CTSZ, NOP56, ZNF185, GRWD1, TRIM28, DCHS1, CTSC, SLC7A11, ADISSP, TENT4A, MECOM, REG1B, TCEA1, ASS1, IL18, IGFBP2, TRIB3, TXN, TUBGCP3, COBLL1, PNN, CXCL2, C1QB,
PLEKHM1, GPX2, TP53BP2, RGS5, PRSS21, ELN, JCHAIN, NUSAP1, GOLIM4, NXN, U2AF1, TOMM34, RGS16, CRISP3, MMP1, KRT1, TYROBP, PRF1, KRT16, GREM1, SFPQ, JRKL, U2SURP, TACC2, HNRNPAB,
ATP2A3, DKC1, EML4, CDH11, LOXL2, PCDH17, FLNA, QPRT, AUTS2, PCK1, SHB, DCAF15, SINHCAF, SPRED2, HNRNPD, SAE1, MPZL2, VPS16, GALNT2, HMGB2, TUBB4B, PRKD2, CEP57, HSD11B2, IL2RG,
CGA, ADGRG6, LPIN1, UBE2S, FST, PPP1R3C, RAB8A, NOLC1, KRT14, TOR1A, HNRNPR, CYP4B1, FOXA2, HNRNPL, CHN2, GNAS, ELF3, TFPI, SLC24A3, CRY1, SLCO2A1, ISYNA1, C1QA, NDUFV1, DROSHA,
VWF, C4BPA, VEGFA, LETM1, GARRE1, ASAP2, GPSM2, RAB11FIP2, PDGFRA, MAOA, TNS3, ALDH3B2, CEACAM7, PTPRCAP, CYTH2, SQLE, KCTD5, SRRM2, PTPRA, FUT1, EXT1, RHCG, CIRBP

Set: FKBP1A
FK506 binding protein 1A, 12kDa. The protein encoded by this gene is a member of the immunophilin protein family, which play a role in immunoregulation and basic cellular processes involving protein folding and trafficking. The protein is a cis-trans prolyl isomerase that binds the immunosuppressants FK506 and rapamycin. It interacts with several intracellular signal transduction proteins including type I TGF-beta receptor. It also interacts with multiple intracellular calcium release channels, and coordinates multi-protein complex formation of the tetrameric skeletal muscle ryanodine receptor. In mouse, deletion of this homologous gene causes congenital heart disorder known as noncompaction of left ventricular myocardium. Multiple alternatively spliced variants, encoding the same protein, have been identified. The human genome contains five pseudogenes related to this gene, at least one of which is transcribed. [provided by RefSeq, Sep 2008] (NCBI Entrez Gene Database, 2280)
Link: https://ncbi.nlm.nih.gov/gene/2280
